Organism: Homo sapiens
Source: Harmonizome dataset CMAP Signatures of Differentially Expressed Genes for Small Molecules
Set type: small molecule perturbation
Association: gene-small molecule associations by differential expression of gene following small molecule perturbation
Measurement: gene expression by microarray

Increased expression (100):
GRIN1, DNAJC28, CHRNA3, NEB, GNA11, ARL4C, MRTFA, TUBA3C, CD7, SEL1L, KLHL23, HMGA1, ANKRD7, WDR4, COQ7, IFT81, GABPA, BACH1, NCOA3, DBN1, RHBDF2, GCFC2, HCFC1R1, DNAJC1, B3GAT3,
IL1RAP, SIN3B, VCAN, MINDY1, SIPA1L1, TBKBP1, RMND5A, ZNF783, PDE4DIP, MBTPS2, APOM, TMOD1, TACC1, MAP3K1, USB1, TEX261, IL16, EEF1A2, TRAPPC9, PLCB2, DDX60, H2AC17, GRIA3, NPY6RP, ZNF215,
PEG10, TNFRSF12A, SOCS2, TUBB1, CKB, LOC257152, RNF39, DLG3, SCLY, TRBC1, TAPBP, TMEM231, PGPEP1, CCDC85B, SIGLEC7, PDGFRB, SLC7A1, CKAP4, GNG7, RRBP1, YY1, DLC1, PHF24, NEMP1, CD82,
EFR3B, AURKA, ICAM2, PCBP4, MARK4, COMT, TCF3, ST3GAL4, PML, KCNA5, TACR1, FDX1, TIMP2, ZNF428, CRYBG2, PTGER3, ATF7IP, WDR1, LTC4S, CLCN4, ZNF254, MTMR3, PIAS3, IFT140, FAM149A

Decreased expression (99):
PGAP4 POM121 SMR3A LSP1 STX17 MLPH TSPAN13 H2BC6 PJA1 ZDHHC14 PLA2G12A MRPL52 AVPI1 PLEKHM2 LRFN4 NCS1 DCUN1D1 MOCS3 TMEM268 CBY1 CREB3 ZNF701 INPP5F BAG4 TM7SF2
VASP ACTR8 FLJ21369 RNF121 NUDT2 SLFN12 LYPLA2P1 PROSER1 CLCN6 TNRC6B ELP6 RNF126P1 MAPKBP1 KLF7 GPR22 ZNF232 H2BC21 PLAG1 DPY19L2P2 DKK2 STAG3L1 SETD1A ASH1L RGP1 CASP7
RFXAP TCTN2 TSSC4 ATP8B2 GSTCD ZSCAN16 SCAI PLEKHA2 TMEM212 FADS2 DUSP5 ARSB WDR19 PIP4K2C TESK1 DHRS11 BCL2L2 DSCAM KPTN SYNJ2BP SGMS1 BMP15 ALG12 ZNF304 ZFTA
CLEC7A POLM PLA2G15 DGAT1 ACP3 GNL3LP1 PTPN4 ARAP3 BBS1 FAM222B FUT8 TMEM158 EDAR TMEM254 BBC3 APH1B FICD MBD5 ZNF324 DDB2 ZNF197 AACS ASB8 KMT5A

Set: vincamine-2367
